Gene list: fluvastatin-5290
Species: Homo sapiens
Database: Harmonizome dataset CMAP Signatures of Differentially Expressed Genes for Small Molecules
Set type: small molecule perturbation
Association: gene-small molecule associations by differential expression of gene following small molecule perturbation
Measurement: gene expression by microarray

Increased expression (99):
- KCNG1 (potassium voltage-gated channel modifier subfamily G member 1)
- CYP1B1 (cytochrome P450 family 1 subfamily B member 1)
- STC1 (stanniocalcin 1)
- JRK (Jrk helix-turn-helix protein)
- LDLR (low density lipoprotein receptor)
- PAIP2B (poly(A) binding protein interacting protein 2B)
- HPS1 (HPS1 biogenesis of lysosomal organelles complex 3 subunit 1)
- PLK4 (polo like kinase 4)
- NAB2 (NGFI-A binding protein 2)
- INPP4A (inositol polyphosphate-4-phosphatase type I A)
- SPTAN1 (spectrin alpha, non-erythrocytic 1)
- APP (amyloid beta precursor protein)
- GCHFR (GTP cyclohydrolase I feedback regulator)
- BLVRA (biliverdin reductase A)
- NAB1 (NGFI-A binding protein 1)
- TAOK2 (TAO kinase 2)
- RYR2 (ryanodine receptor 2)
- IFITM1 (interferon induced transmembrane protein 1)
- MAP4 (microtubule associated protein 4)
- MVD (mevalonate diphosphate decarboxylase)
- PBXIP1 (PBX homeobox interacting protein 1)
- CDC25C (cell division cycle 25C)
- UBXN1 (UBX domain protein 1)
- ASPHD1 (aspartate beta-hydroxylase domain containing 1)
- GPATCH4 (G-patch domain containing 4 (gene/pseudogene))
- PDGFA (platelet derived growth factor subunit A)
- HMGCR (3-hydroxy-3-methylglutaryl-CoA reductase)
- CYLD (CYLD lysine 63 deubiquitinase)
- BTBD2 (BTB domain containing 2)
- IPO9 (importin 9)
- CPPED1 (calcineurin like phosphoesterase domain containing 1)
- SENP6 (SUMO specific peptidase 6)
- AXIN1 (axin 1)
- KHNYN (KH and NYN domain containing)
- RNF41 (ring finger protein 41)
- KLF7 (KLF transcription factor 7)
- MCF2L (MCF.2 cell line derived transforming sequence like)
- EML3 (EMAP like 3)
- RUFY3 (RUN and FYVE domain containing 3)
- DTX4 (deltex E3 ubiquitin ligase 4)
- KANSL1L (KAT8 regulatory NSL complex subunit 1 like)
- RNF19B (ring finger protein 19B)
- N4BP1 (NEDD4 binding protein 1)
- GNA11 (G protein subunit alpha 11)
- SIRT6 (sirtuin 6)
- VPS39 (VPS39 subunit of HOPS complex)
- NDRG3 (NDRG family member 3)
- ALDH3B2 (aldehyde dehydrogenase 3 family member B2)
- MXD3 (MAX dimerization protein 3)
- HOMER3 (homer scaffold protein 3)
- RRP7A (ribosomal RNA processing 7 homolog A)
- CORT (cortistatin)
- PDK1 (pyruvate dehydrogenase kinase 1)
- FLJ11292
- IFIT1 (interferon induced protein with tetratricopeptide repeats 1)
- NPIPB15 (nuclear pore complex interacting protein family member B15)
- CYP1A1 (cytochrome P450 family 1 subfamily A member 1)
- CLEC11A (C-type lectin domain containing 11A)
- KLF6 (KLF transcription factor 6)
- C5 (complement C5)
- BMP1 (bone morphogenetic protein 1)
- SLC7A8 (solute carrier family 7 member 8)
- ERN2 (endoplasmic reticulum to nucleus signaling 2)
- KIFAP3 (kinesin associated protein 3)
- F2R (coagulation factor II thrombin receptor)
- CUL9 (cullin 9)
- ZSCAN26 (zinc finger and SCAN domain containing 26)
- NOL12 (nucleolar protein 12)
- OGFOD2 (2-oxoglutarate and iron dependent oxygenase domain containing 2)
- TBC1D17 (TBC1 domain family member 17)
- PACS1 (phosphofurin acidic cluster sorting protein 1)
- SQLE (squalene epoxidase)
- RHOB (ras homolog family member B)
- EHMT2 (euchromatic histone lysine methyltransferase 2)
- MATK (megakaryocyte-associated tyrosine kinase)
- CTDSPL (CTD small phosphatase like)
- NNT (nicotinamide nucleotide transhydrogenase)
- TBX19 (T-box transcription factor 19)
- IFI6 (interferon alpha inducible protein 6)
- RABGAP1 (RAB GTPase activating protein 1)
- TAOK1 (TAO kinase 1)
- KRT31 (keratin 31)
- SP110 (SP110 nuclear body protein)
- RPGR (retinitis pigmentosa GTPase regulator)
- DDIT4 (DNA damage inducible transcript 4)
- GPRC5C (G protein-coupled receptor class C group 5 member C)
- PXN (paxillin)
- ZBTB1 (zinc finger and BTB domain containing 1)
- IRF2 (interferon regulatory factor 2)
- PHC1 (polyhomeotic homolog 1)
- LPIN1 (lipin 1)
- RRP12 (ribosomal RNA processing 12 homolog)
- ATP2B4 (ATPase plasma membrane Ca2+ transporting 4)
- SIRT3 (sirtuin 3)
- PRKCH (protein kinase C eta)
- KLF2 (KLF transcription factor 2)
- ATF7IP (activating transcription factor 7 interacting protein)
- SRCAP (Snf2 related CREBBP activator protein)
- TEAD3 (TEA domain transcription factor 3)

Decreased expression (97):
ACADSB, ADAM15, ADORA2B, AP1S1, APOD, ARMC6, ATG16L1, ATXN2, BAHD1, BAX, BDH2, BPGM, CD302, CHST7, CLCN2, CWF19L1, DAPP1, DNAAF2, ERCC6L, FAIM, FAM169A, FAM86C1P, FKBPL, GLI3, GUSBP3,
H1-3, HIRA, HMGB3P1, HMOX1, IDI2-AS1, IGF2BP2, ITGA2, KIAA0232, KIFC1, LAMB2, LMNB1, LRCH1, MAP3K14, MAP3K20, MBTD1, MEIS2, MUM1, MYO19, NAT9, NDST2, NOL6, NT5C, NUP42, OLFML3, PGCKA1,
PGP, PIBF1, PLEKHM2, PLEKHO1, PLOD1, PMCH, PP14571, PRAF2, PRICKLE3, PROS1, PSTPIP2, RABL6, RBL1, RPS6KA1, RSF1, SCAI, SCD5, SDF2, SHARPIN, SIK1, SLC17A5, SLC35C1, SLC9A1, SND1-IT1, STAG3,
SYTL2, TAF5L, THRAP3, TIMM50, TLN1, TMC5, TNK1, TRIM5, TUBA3C, UBE2O, VPS33A, YJU2, ZBTB25, ZC3H3, ZDHHC11, ZNF141, ZNF268, ZNF451, ZNF586, ZNF639, ZNF652, ZNF668
